Gene list: CPC008 HT29 6H-vu0365117-1-10.0
Species: Homo sapiens
Database: Enrichr library LINCS L1000 Chem Pert
Set type: genes differentially expressed after treatment with a drug or compound
Resource: https://clue.io/

Up-regulated or higher (98):
- ACSBG1 (acyl-CoA synthetase bubblegum family member 1)
- ACTL8 (actin like 8)
- AK2 (adenylate kinase 2)
- AKR1B1 (aldo-keto reductase family 1 member B)
- ANGPTL2 (angiopoietin like 2)
- AP1M2 (adaptor related protein complex 1 subunit mu 2)
- APAF1 (apoptotic peptidase activating factor 1)
- APMAP (adipocyte plasma membrane associated protein)
- APOE (apolipoprotein E)
- ARHGAP28 (Rho GTPase activating protein 28)
- ARHGEF3 (Rho guanine nucleotide exchange factor 3)
- ASIC2 (acid sensing ion channel subunit 2)
- ASXL2 (ASXL transcriptional regulator 2)
- ATG9A (autophagy related 9A)
- ATP11A (ATPase phospholipid transporting 11A)
- ATXN2L (ataxin 2 like)
- AZGP1P1 (AZGP1 pseudogene 1)
- BATF (basic leucine zipper ATF-like transcription factor)
- BBS4 (Bardet-Biedl syndrome 4)
- BLTP1 (bridge-like lipid transfer protein family member 1)
- C2 (complement C2)
- CA12 (carbonic anhydrase 12)
- CAPN10 (calpain 10)
- CAPZA2 (capping actin protein of muscle Z-line subunit alpha 2)
- CBFA2T2 (CBFA2/RUNX1 partner transcriptional co-repressor 2)
- CCHCR1 (coiled-coil alpha-helical rod protein 1)
- CCL19 (C-C motif chemokine ligand 19)
- CCR9 (C-C motif chemokine receptor 9)
- CD86 (CD86 molecule)
- CDC14B (cell division cycle 14B)
- CDC40 (cell division cycle 40)
- CEP72 (centrosomal protein 72)
- CHD8 (chromodomain helicase DNA binding protein 8)
- CHRNA4 (cholinergic receptor nicotinic alpha 4 subunit)
- CLN5 (CLN5 lysosomal BMP synthase)
- CLN8 (CLN8 transmembrane ER and ERGIC protein)
- CMKLR1 (chemerin chemokine-like receptor 1)
- COCH (cochlin)
- CREB1 (cAMP responsive element binding protein 1)
- CREB3L1 (cAMP responsive element binding protein 3 like 1)
- CREM (cAMP responsive element modulator)
- CRNN (cornulin)
- CUL4B (cullin 4B)
- CUL5 (cullin 5)
- CXCR3 (C-X-C motif chemokine receptor 3)
- CYP4A11 (cytochrome P450 family 4 subfamily A member 11)
- DCAF6 (DDB1 and CUL4 associated factor 6)
- DDB1 (damage specific DNA binding protein 1)
- DNAI2 (dynein axonemal intermediate chain 2)
- DNAJB4 (DnaJ heat shock protein family (Hsp40) member B4)
- DNAJC22 (DnaJ heat shock protein family (Hsp40) member C22)
- DNASE1L1 (deoxyribonuclease 1 like 1)
- DSG2 (desmoglein 2)
- EDEM3 (ER degradation enhancing alpha-mannosidase like protein 3)
- EEF1D (eukaryotic translation elongation factor 1 delta)
- EIF6 (eukaryotic translation initiation factor 6)
- ENPP1 (ectonucleotide pyrophosphatase/phosphodiesterase 1)
- EPHA3 (EPH receptor A3)
- EPPK1 (epiplakin 1)
- FAM149B1 (family with sequence similarity 149 member B1)
- FDFT1 (farnesyl-diphosphate farnesyltransferase 1)
- FGF5 (fibroblast growth factor 5)
- FOXC2 (forkhead box C2)
- GABRR2 (gamma-aminobutyric acid type A receptor subunit rho2)
- GNAS (GNAS complex locus)
- GTSE1 (G2 and S-phase expressed 1)
- GULP1 (GULP PTB domain containing engulfment adaptor 1)
- HEBP1 (heme binding protein 1)
- HLA-DRA (major histocompatibility complex, class II, DR alpha)
- HLF (HLF transcription factor, PAR bZIP family member)
- HLTF (helicase like transcription factor)
- HNRNPAB (heterogeneous nuclear ribonucleoprotein A/B)
- HOMER2 (homer scaffold protein 2)
- IKBKB (inhibitor of nuclear factor kappa B kinase subunit beta)
- JPT2 (Jupiter microtubule associated homolog 2)
- LILRB3 (leukocyte immunoglobulin like receptor B3)
- NALF2 (NALCN channel auxiliary factor 2)
- NAXD (NAD(P)HX dehydratase)
- NUDT21 (nudix hydrolase 21)
- NUSAP1 (nucleolar and spindle associated protein 1)
- P4HTM (prolyl 4-hydroxylase, transmembrane)
- PIGB (phosphatidylinositol glycan anchor biosynthesis class B)
- PPIL2 (peptidylprolyl isomerase like 2)
- RAC2 (Rac family small GTPase 2)
- RBM48 (RNA binding motif protein 48)
- RBMX (RNA binding motif protein X-linked)
- RFC5 (replication factor C subunit 5)
- SH3BP5 (SH3 domain binding protein 5)
- SLC37A4 (solute carrier family 37 member 4)
- SORBS3 (sorbin and SH3 domain containing 3)
- TCERG1 (transcription elongation regulator 1)
- TMEM230 (transmembrane protein 230)
- TMEM267 (transmembrane protein 267)
- TMEM59L (transmembrane protein 59 like)
- TSC22D3 (TSC22 domain family member 3)
- TSPAN3 (tetraspanin 3)
- VAV3 (vav guanine nucleotide exchange factor 3)
- ZNF586 (zinc finger protein 586)

Down-regulated or lower (18):
AAGAB, ACO2, BRAP, CCL22, DAPK1, EDEM1, GFAP, GFPT1, HFE, ITGBL1, LOC145678, MAPKAPK2, NOS3, NRIP3, NUS1P3, PLCB3, RECK, TP53BP1
